# CPC006 THP1 6H-tipifarnib-p2-10.0

Organism: Homo sapiens
Source: Enrichr library LINCS L1000 Chem Pert
Set type: genes differentially expressed after treatment with a drug or compound
Resource: https://clue.io/

Up-regulated or higher (61):
KBTBD2, NSUN5P1, DECR2, SRCAP, NPAS1, DENR, ADGRE5, FBXO9, CDH17, ADH5, IDH2, CYLD, EFNB2, MARS1, IFT74, HMOX2, HUNK, PPID, TM4SF1, RBCK1, MAN2B1, COL4A3, ATP6V0E1, TRIM13, PHGDH,
KCNMA1, AASS, NUBP2, DUSP6, ALG12, C6orf62, CNOT6, MSX1, NEUROG3, CCNB1, TGFB2, P2RY14, ANKRA2, IFNGR1, DSG2, KCTD14, BTD, GNAT1, PIN1P1, NCK1, PKP3, CCND2, AKIRIN2-AS1, EAF2, NRSN2,
CLIP1, NOSIP, ARFIP1, ELK1, BATF, TERF2IP, ATP11B, AKR1A1, NRTN, CDH3, P2RY2

Down-regulated or lower (40):
- GH1 (growth hormone 1)
- APC2 (APC regulator of Wnt signaling pathway 2)
- DPP6 (dipeptidyl peptidase like 6)
- FBXO11 (F-box protein 11)
- GAR1 (GAR1 ribonucleoprotein)
- CCPG1 (cell cycle progression 1)
- AKR1C1 (aldo-keto reductase family 1 member C1)
- NRAS (NRAS proto-oncogene, GTPase)
- CD6 (CD6 molecule)
- ADK (adenosine kinase)
- NPEPL1 (aminopeptidase like 1)
- FHL1 (four and a half LIM domains 1)
- CTTN (cortactin)
- NIPSNAP2 (nipsnap homolog 2)
- SOX11 (SRY-box transcription factor 11)
- RAI14 (retinoic acid induced 14)
- AGL (amylo-alpha-1,6-glucosidase and 4-alpha-glucanotransferase)
- ATRX (ATRX chromatin remodeler)
- GATA3 (GATA binding protein 3)
- PKLR (pyruvate kinase L/R)
- HEBP2 (heme binding protein 2)
- ACOX1 (acyl-CoA oxidase 1)
- CEMP1 (cementum protein 1)
- ELF4 (E74 like ETS transcription factor 4)
- RREB1 (ras responsive element binding protein 1)
- TIMM9 (translocase of inner mitochondrial membrane 9)
- WNT7A (Wnt family member 7A)
- CFLAR (CASP8 and FADD like apoptosis regulator)
- AQP1 (aquaporin 1 (Colton blood group))
- CDC25A (cell division cycle 25A)
- AURKA (aurora kinase A)
- SMNDC1 (survival motor neuron domain containing 1)
- REEP4 (receptor accessory protein 4)
- PPAT (phosphoribosyl pyrophosphate amidotransferase)
- BAZ2A (bromodomain adjacent to zinc finger domain 2A)
- NPM1 (nucleophosmin 1)
- ATPAF2 (ATP synthase mitochondrial F1 complex assembly factor 2)
- ABCA6 (ATP binding cassette subfamily A member 6)
- WSB2 (WD repeat and SOCS box containing 2)
- RPA1 (replication protein A1)
